Organism: Mus musculus (genes given as human orthologs)
Source: Harmonizome dataset RummaGEO Drug Perturbation Signatures
Set type: drug perturbation
Association: gene-drug perturbation associations by differential expression of gene following drug perturbation
Measurement: gene expression by RNA-seq

Increased expression (10):
FAM241B, IMP3, TMEM247, DCTN3, LRP10, SURF2, ZIC2, CIMIP2C, C12orf43, TNNI3K

Decreased expression (15):
- ARFGEF2 (ARF guanine nucleotide exchange factor 2)
- C2orf68 (chromosome 2 open reading frame 68)
- CIP2A (cellular inhibitor of PP2A)
- EDEM3 (ER degradation enhancing alpha-mannosidase like protein 3)
- ETAA1 (ETAA1 activator of ATR kinase)
- JAK1 (Janus kinase 1)
- LRRTM2 (leucine rich repeat transmembrane neuronal 2)
- OSBP (oxysterol binding protein)
- PIGN (phosphatidylinositol glycan anchor biosynthesis class N)
- RSPH4A (radial spoke head component 4A)
- SETD7 (SET domain containing 7, histone lysine methyltransferase)
- SLC40A1 (solute carrier family 40 member 1)
- SNX13 (sorting nexin 13)
- TMTC3 (transmembrane O-mannosyltransferase targeting cadherins 3)
- ZFYVE16 (zinc finger FYVE-type containing 16)

Gene list: GSE173405_4_v_0_dmba_mouse
dmba treated 2we wt mouse mammary gland cells strain/ c57bl/6jx129 6x samples 2 weeks last dose vs dmba treated endpoint cip2a / mouse mammary gland cells strain/ c57bl/6jx129 6x samples sacrificed due induced tumors (RummaGEO, )
Study: GSE173405
Link: https://rummageo.com/term-search?q=GSE173405
